Organism: Homo sapiens
Source: Harmonizome dataset LINCS L1000 CMAP CRISPR Knockout Consensus Signatures
Set type: gene perturbation
Association: gene-gene associations by differential expression of gene A following perturbation of gene B
Measurement: gene expression by L1000 assay

Increased expression (250):
EIF1AY KDM5D RPS4Y1 SIRT3 RGCC ZEB1 YBX3 CD9 CD93 PALLD WNK1 EPHB2 PGGHG RB1 CCN2 KRT6A PRKCA EEF1A2 ITGA6 H1-0 ANXA3 SERPINB4 KLK11 KLK10 DDX3Y
PI3 LAMC2 NDRG4 USP9Y SERPINB3 YWHAH HMGCS1 KLF7 MMP12 GAB2 MMP10 ACOT9 INHBA SORL1 TARBP1 TPM2 CCP110 ALCAM NOTCH3 CSGALNACT1 COL18A1 NUSAP1 ANKS1B F12 ENAH
PACSIN2 FZD6 C5AR1 SPRR2B CDK5R1 ALDH5A1 KLK6 MFSD6 TPD52 CD55 CEP68 SPRR1B IGFBP2 RCBTB2 SPARCL1 CHI3L1 S100A7 GNAQ FAM120A EMC2 B4GALT6 ANOS1 TBL1XR1 PALMD TP53I3
KIFAP3 RHOB RHCG HSPA2 LAMP3 PON2 MAP7 CS PCDH9 MTUS1 RBM34 LY6D SYBU PBX3 TMCC1 SPOCK1 ME2 CLIP1 INSR SLC7A11 PAK1 SGPL1 ITPRID2 TNFRSF21 GBA1LP
HOXB6 GLUL LEF1 MICAL3 GARRE1 MYH9 NDRG1 CELSR1 RIMS3 GRB7 ID4 PODXL TACC1 TUBB2B NCF2 ACTA2 CLNS1A RGS5 CXCL1 SQLE SLC9A6 SCEL CREG1 DNAJC10 SERPING1
SMCO4 TUG1 ALOX5AP CLIC5 DEFB1 RMND5A ACTB LGR5 KLK13 ELP1 GOLM1 MALL NDFIP1 MSX1 SEMA4D PTPRE CUX1 AMACR TCF7L2 DNAJC6 CLDND1 ID3 CADM1 SPON1 PTPRO
UBE3B CTNNA1 EIF2AK2 IGFBP5 SLC48A1 RAPGEF2 TTTY15 TCAF1 BCAT2 KRT6B MAL TOMM20 CAPRIN1 SERINC5 DSG2 YWHAZ SPEN FERMT2 SOX11 ALDH1A3 DST ARHGEF10 SYT17 CSF1R XPO7
UCP2 COL4A1 TMPRSS2 BGN CD1E TIE1 APH1A ULK1 CRCT1 PCSK1 TCTA RCAN1 ZKSCAN1 EMP1 CHPT1 DAAM1 HLTF ALDH1A2 BAALC PAPSS1 GARS1 GALNT2 CD14 NFIB HDAC4
ADAM10 FGFBP1 CHST11 CYFIP1 PTPN3 NAV2 CDH5 PMEPA1 KLK7 CYB5B PSAP HSPA4L CWH43 ASPM MMP3 IARS2 RPS6KA2 RALBP1 PELI1 SRP72 NEBL MARCHF2 AZIN1 EMP2 SCD
ENO2 TCF12 TRIO NCOR2 LRIG1 AHCYL1 MKNK1 ALAD LTA4H BMAL2 IDH3A UBXN7 GPATCH8 PKD2 ATP6AP1 KRT1 CUX2 PGAP1 COBLL1 OR7E14P FXYD2 METAP2 ST13 LRRFIP1 H2AZ2

Decreased expression (250):
XIC, DLK1, DHRS2, LGALS13, KRT19, TFPI, IKBKE, GOLGA8A, MEF2C, CXCL12, PEG3, STK10, CYBA, AMIGO2, MT1E, SFRP1, PCNA, RPS27L, CCL19, HPGD, PLAAT4, MT1F, PRDX2, PUDP, UGT2B28,
IL7R, LYZ, FST, MS4A1, ENPP1, SMC1A, TFF1, EPCAM, AKR1C3, CD36, MLPH, ELOB, SNRPG, NDUFB2, PIR, TMT1A, GZMK, PRKAR2B, TLCD3A, FCGBP, ZNF91, NPY1R, AKR1B1, CCL5, CD52,
AZGP1, APOC1, BEX1, ATP5ME, ABHD17A, SEC61G, PLIN2, TENT5A, LXN, TSPAN4, CILP, SNAI2, GSTM3, DNAJA3, PLAAT3, ARMCX1, CDKN2A, CREM, CEP15, CITED2, LSM5, FEZ1, CKS2, MAGEA3, DCLK1,
AKR1C1, TXNDC9, IKZF1, PITX3, STX8, ZNF593, ST6GALNAC2, EVI2A, AK4, SF3B5, CD48, HSD17B2, ITGAE, GPX2, RAMP1, AKR1C2, DMBT1, UQCR11, S100P, LCP1, ENC1, PIP, ZNF160, ADIRF, ANXA10,
PPP1R1A, KLRB1, RPA3, TFF3, PJA1, NANOG, TPBG, UXT, MUC5AC, MAF, MOK, TMEM47, TXNIP, PFDN4, GTPBP8, ZNF721, MARCHF3, CGA, FXYD5, TIMM8B, CCL20, SCAND1, IFT25, DPM3, LSM7,
CLIC1, PTPRN2, PHACTR2, ARHGAP15, NAV3, CDCA4, SERPINE2, TMBIM4, PCP4, KRT10, IGF2BP3, PRKACB, FXYD3, FGF13, NT5E, NDUFB11, GNG11, QSOX1, CRABP1, MSMB, SIKE1, COXFA4, CLEC3B, HSPB7, GTF2H5,
GPX7, MYLIP, ATP5MG, PPIE, ISYNA1, FAM162A, H2AX, RBPMS, CRBN, ABHD4, TENT5C, GUSB, MFGE8, ATP2B1, MT1H, ING3, NENF, SLC38A1, ABHD14A, TESC, FKBP1B, ECI1, SLC25A24, WTAP, PSMD2,
ITM2A, GMFG, CIDEC, PYCARD, SLC19A2, MXRA8, MPG, S100A13, CHMP4A, PTTG1, NDUFAB1, SNRPD2, PPIF, LIN28A, COX7A2, ZBTB38, ATP5MJ, SDF4, THBS4, DYNLL1, BANP, VEGFC, AGR2, RALY, OLFML3,
NDUFS4, SERPINF1, NOTCH2NLA, SDC4, FBN1, TRAPPC2L, SYNE1, LY6E, C3, IER5, HS2ST1, H2BC5, AFP, NXT1, MYBPC1, CHRDL1, EFNB3, DCT, H2AC8, IL6ST, DACT1, UROD, HSPA14, NID2, TOMM34,
RPL36, PLIN1, CTSE, MUC4, CFD, RARRES1, COL6A3, CNN1, INSL3, BCAS2, RTN2, LAMP5, RBL2, COMMD4, GSTO1, BARD1, TKTL1, S100A8, PCK2, CD63, GPX4, MAST4, POP7, ADCY9, CCR5

Gene set: KCNA10
potassium channel, voltage gated shaker related subfamily A, member 10. Potassium channels represent the most complex class of voltage-gated ion channels from both functional and structural standpoints. Their diverse functions include regulating neurotransmitter release, heart rate, insulin secretion, neuronal excitability, epithelial electrolyte transport, smooth muscle contraction, and cell volume. Four sequence-related potassium channel genes - shaker, shaw, shab, and shal - have been identified in Drosophila, and each has been shown to have human homolog(s). This gene encodes a member of the potassium channel, voltage-gated, shaker-related subfamily. This member contains six membrane-spanning domains with a shaker-type repeat in the fourth segment. It is specifically regulated by cGMP and postulated to mediate the effects of substances that increase intracellular cGMP. This gene is intronless, and the gene is clustered with genes KCNA2 and KCNA3 on chromosome 1. [provided by RefSeq, Jul 2008] (NCBI Entrez Gene Database, 3744)
Link: https://ncbi.nlm.nih.gov/gene/3744
